Organism: Homo sapiens
Source: KnockTF
Method: differential expression after knockdown or knockout of a transcription factor or cofactor; direction is not given

Most changed genes, in the source's order (500):
GDF15, NDUFB9, SNORA70, ANGPTL4, PTMA, ADAMTS1, COL6A3, TFF2, TBXAS1, TFF1, SNORA61, FBN2, SNORD104, CXCL1, MIR503HG, CAMK2N1, GUSB, COX6A1, STT3A, DAP, SSR2, CCDC92, TSPAN8, CDH11, LOC644936,
PABPC1L, PODXL, CDH2, SNORA25, ALDH3A1, SRGN, GANAB, CRIP1, CCN3, ESYT1, SNORA67, RELN, NDRG1, STARD10, LPXN, TIMP1, SNHG1, HPGD, CPVL, LAMC3, EMP1, CNTNAP1, EMC1, PTRH2, OXTR,
YBX1, DPAGT1, PRKCSH, SNORD35B, SLC5A6, SLC19A1, SLC39A1, RASD1, NCLN, TP53I13, EPHA2, ID3, MFSD1, ZMPSTE24, LIPA, FLOT1, ZCCHC24, SPARC, PLOD3, DOLK, H2AC6, GLA, LMAN2L, COL13A1, GBA1,
VASN, MGST3, HMGA1, NFIX, RPS21, SLC61A1, DUSP4, ZNF467, SLC15A4, DAG1, PDE4C, SLC12A9, LRP8, SFXN1, SLC2A6, PLOD1, KRT19, ZNF827, ATP1A1, ALG8, THBS1, HIPK2, PTGES3, NEMP1, SLC7A5,
SNORA57, CDK2AP1, IFITM1, ADCY3, ITPRIP, PIGM, SYPL1, CREBZF, TMEM109, SPRY4, ELF3, CYB561D2, VAMP8, JUND, TENM4, ITGA1, KRT15, NPC1, HOXB13, TMEM209, H1-2, SOX9, ADORA2B, ACP2, NAPRT,
RNF181, RABGAP1, PLAUR, SNORD31, CTSL, GPAT3, CANX, LIME1, CLCN7, RHOA, GOLGA8B, RPP21, DSTN, SRPRB, RBBP5, FAM114A1, SAT1, RPS7, CNOT3, FSTL1, STT3B, CITED2, MARCKSL1, TAP2, CCNI,
ADRB2, CCDC14, LOC100131801, COL5A1, TLE5, TNFRSF10A, TMEM208, NRBP2, PIEZO1, SSU72, SNORD56, RMDN3, ITGB4, ARL6IP1, ITPR3, COX7A2, PLCXD3, COTL1, ACP6, ACSL3, EIF2AK1, PPDPF, SCPEP1, COL6A1, PCNT,
BNIP3, CD63, SNORD99, NRBF2, ITGA3, H2BC5, ATP6AP2, SLC8B1, NIPSNAP2, FH, DDRGK1, SIRPA, DEK, SLC3A2, STXBP2, SLC7A1, LDLR, SERF2, LPP, SNORA8, PILRB, SNX10, TM9SF2, CCDC50, IL7R,
TFG, BCAP31, CCN2, H2AX, TPCN2, TENT5C, DPY19L1, UBL3, HAPLN1, NCSTN, SLC52A2, FEN1, TGFBR3, STK36, ZYX, HTRA1, COLGALT1, SPNS1, LYAR, INHBB, SLIT2, HDGFL3, LRPAP1, OSBPL7, VBP1,
ARGLU1, ENO2, SLC4A2, XTBD1, SIX4, SLC35B2, SPTAN1, ARCN1, SGTA, LOC653566, PKM, ALDH3A2, TFRC, TELO2, PIGU, MEGF6, TTC14, RECQL4, M6PR, MGC87042, GTF3A, SLC4A11, ANPEP, PSPH, PLTP,
FTH1, SGSH, AKR1C3, SNORA6, RPN2, EMP3, TPP1, GPX4, HDAC2, FKBP1A, CRCP, TMX3, FOSL1, WIPI1, SLC38A1, CCDC47, SNAPC4, DAD1, TAF1C, TMBIM6, ATP13A1, GABBR2, ALG6, SNORD30, ASPM,
ATP6V0A2, LILRB1, OSTC, EXT2, CRABP2, PPARG, ZNF682, PRCP, DYNLT3, SLC27A3, H1-0, CMIP, PPCS, P3H1, CSNK2A2, XYLT2, POLR2C, NOTCH1, LMF2, DAGLB, NUP210, TSC22D4, ARMC10, MID1IP1, FBXL6,
CPD, CNNM3, EID2B, AHNAK2, PAQR4, STAG3L2, CCNG1, AKR1D1, MYADM, SUSD2, LOC407835, SHROOM4, RALY, GRN, LOC100216001, MUL1, ALCAM, DDIT4, KIDINS220, CD46, TIMELESS, ZNF358, CDC34, SCAP, FLNC,
LAMB1, PREP, CTSV, ARL2BP, SCARNA13, SLC71A3P, CHST12, MRPL12, AXL, SNORA3B, LXN, SLC1A5, LOC389791, TSLIG3A, SPATS2L, CHRNA5, RCE1, UBE2E1, P3H2, LRRC8E, HSD17B7, SPTY2D1, SPTLC1, LSM12, KRTCAP2,
ATP5MG, IL10, SRP19, GCN1, CTSC, AGO2, ID1, VTI1B, ATP2A2, MLST8, EPN1, H2AC19, CETN3, HBEGF, BTBD2, MACROD1, PDXP, OPN3, DOLPP1, SPCS2, TMEM87A, ERP29, ARL16, ZRANB2, CAPRIN2,
CRELD2, H4C8, SPRED2, CYB5R1, GGCX, METRN, TMED9, UBE2E3, RHEB, TCTN3, HMGN1, TFPI, ITGA2, SLC11A2, B2M, UBIAD1, NTNG1, TAP1, LRATD2, SLC16A3, GOT2, DUSP14, TEX2, ALG1, PHLDA1,
TRAPPC9, PRR7, TRMT1, FAU, ME1, SNORA24, ARPC5, LPCAT3, HMGCR, SCARB1, SRP9, VPS72, RBBP7, KRT7, CREB1, TCTN1, MGST2, COQ9, PRSS35, TSPAN4, NME4, SLC35B1, RHOU, ASAP1, CTXN1,
CKS1B, QSOX2, SLC33A2, SLC38A6, PTPRK, RAB11B, APBB3, PI3, PCDH20, CERS5, LEMD3, RYBP, GARIN5A, ZFHX3, FBXO32, ZNF503, RTN3, DLGAP4, CBL, ATP5MC1, GTF2IP1, PFKFB4, SNORD96A, COL4A1, PCYOX1,
TJP3, SAP30, P4HA2, LOC729234, SLC31A2, SAMD4A, MAP3K14, PPT1, HSPA5, CBX1, SRPRA, HELZ2, UBE4A, PRDM8, LAMP1, GPHRA, SLC22A4, LOC389765, LOC255167, MSLN, CD44, SERPINB1, APLP2, TMX1, UHRF1,
RETSAT, TPRG1L, FUCA2, CLIP2, ADGRE5, PLA2G4B, TM9SF4, ARPP19, ITGB1, PNPT1, SBDS, ZMIZ1, SGSM2, COL8A1, PGLS, CD99L2, CCN1, SERPINH1, OVOL2, HYOU1, BPHL, NOX5, TH, FOXD1, SNTB2

Perturbed factor: HSF2 (DataSet_01_187)
